LJP009 HT29 24H-PD-0325901-0.12
Homo sapiens, Enrichr library LINCS L1000 Chem Pert

Set type: genes differentially expressed after treatment with a drug or compound
Resource: https://clue.io/

Up-regulated or higher (162):
PDCD4, RSRP1, ELF3, KRT20, UCP2, RAB40B, SLC4A4, STK38, ERBB3, BAZ2B, HLA-B, HMOX1, GABARAPL2, MGST3, FUCA1, PBXIP1, SLC44A4, VWA5A, MT1X, ALDH7A1, PRR15L, HSPB1, NUPR1, MVP, GPR137B,
SULT1A1, SCAND1, CAPG, PLAAT4, ABAT, HSD17B11, TOX3, BTG2, SESN1, CDKN1C, TST, SYT17, SPINT1, FOXO3, GSDMB, WDTC1, WNK1, TSC22D3, HLA-F, FXYD3, HP, TPP1, NRIP1, MAVS, DECR1,
FOXO4, PCK1, CYBA, CEACAM6, CELF2, ENC1, MAF, GRAMD2B, BCAS1, TOB1, CP, AOC1, HLA-G, BEX1, PCMTD2, PIK3R3, VAT1, TAPBP, MXI1, SOD2, AMACR, CERS6, PBLD, CTSS, ORAI3,
CBLB, CCNG2, DIAPH2, QPRT, TMEM59, KLF5, HBP1, ERBB2, HECA, ELF1, ANXA4, MAOA, HLA-C, MAGED2, TMC5, LXN, ADH1C, ZHX2, F13A1, EFNA1, SLC2A10, GOLPH3L, PDZK1IP1, TNFSF10, TUFT1,
LCN2, SERPINB1, INAVA, SELENBP1, ITFG1, SLC26A2, LOC728855, MAN1C1, AAMDC, ACSF2, SH3BGRL, EHF, PIK3IP1, SLPI, GCC2, ACKR3, RAB9A, ATP9A, WIPI1, ITM2C, TMSB15A, HLA-E, SOX4, CDH17, FCGBP,
CFTR, ABCG1, PHYH, RNF103, H2AC6, CES1, H4C11, DDAH2, CRYL1, GLRX, CFB, BDH2, KDM5B, EFHC1, KLHL24, VPS13B, TNIP1, SLC35E2B, PLAT, BPHL, PIK3C2B, YPEL5, CEBPA, ANKRD10, ADD3,
SAT1, N4BP2L2, RARRES1, HIPK1, MACROH2A1, AGR2, TXNIP, CDK19, CTSA, TUBA1A, NEU1, H2BC5

Down-regulated or lower (140):
ABCE1, AK4, ALOX5, ANO1, ANXA1, ARHGDIA, ASNS, BIRC5, BOP1, BYSL, C1QBP, C7, CAV1, CCDC86, CCNA2, CCT5, CD320, CDC25A, CDC6, CDK1, CENPU, CEP55, CHEK1, CKS1B, CKS2,
CPE, CSRP1, CTPS1, CX3CR1, CXCL12, CXCL9, DDX10, DDX21, DESI1, DKC1, DKK1, DNAJC9, DPH2, DPT, DTL, DUSP2, DUSP5, DUSP6, EGR3, EIF1AX, ELOVL6, ENO1, EREG, EXO1, FABP5,
FEN1, FGFBP1, FKBP11, FLNA, FLRT2, FOSL1, FSCN1, FST, GAL, GEM, GINS2, GINS3, HBEGF, HMGB2, HPRT1, HSP90AA1, HSPA8, HSPD1, IER3, IGL, INPP1, JPT1, KCTD12, KLK10, KRT14,
LBR, LCK, LIMCH1, LOXL1, LPAR1, MAD2L1, MCM10, MCM4, MCM6, MGP, MRPL3, MRTO4, MTA1, MTHFD2, MYC, NFIB, NLE1, NME1, NOLC1, NOP16, NPM1, NR2F1, NRN1, ODC1, PAICS,
PFKP, PGAM1, PHLDA1, PKM, PLK1, PLN, PNO1, POLE2, POLR1G, POLR3G, PPAT, PPIF, PRPF4, PSMD11, PUM3, PYCR1, RAN, RELN, RFC3, RRS1, SCGB1D2, SCGB2A2, SERPINB5, SERPINE2, SHC1,
SLC7A11, SNRPD1, SRM, SUV39H1, TACC3, TFPI2, TGFB1, TIMP3, TIPIN, TM4SF1, TNC, TRIP13, TYMS, UCHL1, WARS1
